Organism: Homo sapiens
Source: Harmonizome dataset LINCS L1000 CMAP Signatures of Differentially Expressed Genes for Small Molecules
Set type: small molecule perturbation
Association: gene-small molecule associations by differential expression of gene following small molecule perturbation
Measurement: gene expression by L1000 assay

Increased expression (38):
1060P11.3, APOD, ARID5B, BCL6, C1S, CA12, CCNG2, CDK14, CDKN1B, CHI3L1, DHRS2, DHRS3, EAPP, FRS2, HERPUD1, IGFBP5, KLF9, LOX, LPL, LTBP1, MYBPC1, NAMPT, PLCB1, PTN, RAB11FIP1,
RB1CC1, SLC39A6, SNX7, SOD2, SOX4, SPARCL1, SYBU, TAGLN, TAX1BP1, TGFBI, THBS4, TSC22D3, VAV3

Decreased expression (45):
GNAS PTPRN2 TNFRSF21 CEACAM6 TM4SF1 PHLDA2 ALDH1A1 HBEGF HOXA10 CDC42EP3 ABLIM1 VIM FRZB CLIC5 ADAMTS1 EPHA3 SLC4A4 LMO3 ZEB2 ZFP36 S100A8 S100A6 DUSP14 MKNK1 GOLGA8H
GOLGA8B DCLK1 SOX11 EPHX1 NFASC TUBB3 HSPA1A GRIA2 LIMCH1 SMAD7 KPNA2 TUBB6 MAT2A SRSF7 RNASE1 PMP22 DACH1 CEACAM5 EIF4A1 FOSL1

Gene set: BRD-K42918627_GSK-2126458_BT20_3_h_0.04_um
